Organism: Rattus norvegicus
Source: Enrichr library DrugMatrix
Set type: genes differentially expressed in rat or human cells and tissues after a compound
Resource: https://ntp.niehs.nih.gov/drugmatrix/

Up-regulated or higher (309):
Atp5mc1 Afg3l2 Apoo Hspa8 Acox1 Nqo1 Pttg1ip Wbp2 Rexo2 Acsm2 Mrps12 Mbd3 Atp6ap2 C1qbp Ndufb11 Cyb5a Atp5pb Abcb6 Pold4 Tprg1l Tubb4b Bsg Kgd4 Haao Slc27a2
Glmp Psma4 Slc25a20 Bag3 Vdr Cdc42 Pgam1 Rps6 Nme2 Mrpl28 Osbpl9 Nherf1 Katnbl1 Cuta Atf3 Nploc4 Snx3 Ak3 Cmpk1 Ccdc47 Psmc4 Bud23 Psmd4 Tmed9 Manf
Psme4 Acsl4 Plin3 Zfp36 Psmd3 Abcc2 Acaa1b Ppm1a Eif4a1 Stbd1 Hspb8 Mpst Lamp1 Cfl1 Gpx2 Pgrmc1 Clu G6pd Pef1 Insig2 RGD1561181 Tpsb2 Rpl39 Rps10 Cox19
Bola3 Ninj1 Sar1b Ywhah Selenbp1 Rpl10a UGT1A6 Nipsnap1 Cyp2c6 Gstt1 Eci3 Emc3 Rpsa Manba Ppa1 Dynll2 Mlec RGD1564906 Gadd45a Psmb7 Tbce Dnlz Fmo5 Akr7a3 Acta2
Gstm1 Gsta3 Lurap1l Ak2 Lrpprc Cyp2c22 Gc Timcc Gstt3 Rheb Ephx1 Tmem134 Psmc1 Eef2 Ptpn21 Eif2s1 Ubl3 Psmb3 Cops9 Sec11a Cidea Gda Urah Cavin3 Rab5if Creg1
Abcc3 Comtd1 Psmb10 Tmem150a Cyb5b Fads1 Gstp1 Ap2m1 Npm1 Rex1bd Tpt1 Esd Micos10 Psma5 Isyna1 Sdf2l1 Slc22a1 Psmd11 Psme1 Hspe1 Mif Psmd2 Ndufa5 Rbbp7 Trappc6a
Slc3a2 Nit1 Usp5 Ctsl Pdlim1 Hmgcr Mcrip2 Klf6 Txn1 Pfdn1 Rpl6 Orm1 Masp2 Fkbp1a Alas1 Mrpl16 Ube2l6 Tmem256 Ugdh Nme1 Canx Cisd3 Tcea3 Cmbl Rbis
Tmt1a Tmem14c Sod2 Selenow Rps20 Ncln Ywhag Oas1k Ppcs Tmem176a Cyp51 Gsta2 Hmgn1 Sub1 Tmem205 Timm13 Erp29 Irf7 Tsen34 Rnf139 Gck Itpa Grpel1 Psma6 Hmox1
Bcap31 Lcn2 P2ry2 Fam98a Rab11a Ssr2 Osgin1 Gdi2 Nudt7 Slc48a1 Hprt1 RGD1565157 Akr1a1 Btg2 Slc38a3 Ddx27 Decr1 Plbd2 Nedd8 Ifrd1 Pigr Dpp4 Tmed7 Tcp1 Pdia3
Atad3a Mrpl17 Lamtor1 Etf1 Msmo1 Tmed10 Xylb Arpin Irak1 Atp5f1d Ethe1 Ola1 Immt Ebpl Prdx2 Phlda3 Pbld1 Me1 Pnpla2 Epb41l5 Rad23b Cd63 Atp5po Rack1 Ftcd
Odc1 Rnf10 Jagn1 Fbxw5 Tmem97 Akr1d1 Tfrc Smad5 Srxn1 Psmd13 Atp6v1f P4hb Psmc2 Tmem50a Rps11 Pmvk Serpina10 Larp4b Adi1 Usp18 Tsku Cmc1 Hikeshi Pcsk6 Ptgr1
Slc39a4 Prdx1 Hmgn3 Cyp3a18 Sod1 Rpl12 Zwint Jun Ndufaf8 Uggt1 Psme2 Gclm Psmd12 Cyp3a23-3a1 Stard10 Psma1 Minpp1 Nsun2 Apoa2 Plpp2 Usp14 Myh9 Slc22a18 Vps29 Gclc
Idi1 Dnajc3 Reep6 Hmgcs1 Rnf5 Eif3g Pebp1 Gsr

Down-regulated or lower (291):
Aadac Aadat Abat Abca8a Abcc6 Acadl Acadm Acat1 Acly Acox2 Acsl1 Acsl5 Adhfe1 Adipor2 Adora3 Adtrp Agxt2 Ahcy Akr1c14 Alas2 Alb Alcam Aldh3a2 Aldh6a1 Amacr
Amfr Ang Ankrd13c Apcs Apoa1 Apoa5 Apoc1 Apoe Arap1 Arl6ip5 As3mt Asgr1 Asgr2 Atp5f1a Atp5mc3 Avpr1a Azgp1 Baat C1s C3 C9 Ca3 Calm2 Capn15 Carhsp1
Ccdc80 Ccl6 Cd302 Cd74 Cdc50a Cdo1 Cela1 Cept1 Cfi Chpt1 Cideb Cisd1 Clpx Comt Cox7b Cp Cpb2 Cpq Crot Csad Cth Ctsh Cxcl12 Cycs Cyp1a2
Cyp2a2 Cyp2c11 Cyp2e1 Cyp2f4 Cyp4f6 Cyp7a1 Dapk1 Ddc Depp1 Dgat2 Dhtkd1 Dio1 Dlc1 Dmgdh Dnase1l3 Dpyd Dpys Echdc2 Eef1b2 Egfr Ei24 Eif5 Etfb F10 F5
Fabp1 Fabp7 Fahd2a Fasn Fbp1 Fcna Fetub Fgb Fmc1 Fmo1 Furin G6pc1 Gamt Gbe1 Gckr Gjb1 Glod5 Gls2 Glul Glyatl2 Gnmt Gnpnat1 Grhpr Gucy1b2 Gusb
H1f0 Hacl1 Hadh Hao2 Hibadh Hmga2 Hp Hrg Hsd17b10 Hsd17b2 Hsd17b6 HSD3B Hspa5 Ibsp Ifngr1 Igfbp3 Inhbe Inmt Isca2 Itih3 Itih4 Itm2c Kank1 Khk Pnp
Klkb1 Kmo Kynu Lamp2 Lcat Ldha Ldhal1 Lias Lipc Lman1 LOC120101643 LOC685548 Lrp1 Ltap1 Lypla1 Lypla2 Lyve1 Maob Map2k5 Mcee Mgat4b Mgst1 Mpc1 Mpnd Mrfap1
Mrpl15 Mst1 Mtarc1 Mtarc2 Mtch2 Ndufb8 Ndufv2 Nfe2l2 Nipsnap3a Nit2 Nnt Notch2 Nptxr Nr1h3 Nrep Nsdhl Nt5e Nupr1 Oaf Os9 Otc Pah Papss2 Pccb Pecr
Pemt Perp Pex13 Pfkfb1 Pgrmc2 Phb2 Pklr Plg Plpp3 Pmpca Pc Pon1 Pon2 Popdc2 Ppdpf Ppp1r3c Prdx4 Prkd3 Prodh1 Prodh2 Pts Pxmp2 Pyroxd2 Rarres2 Rb1
Rbm39 Rbp1 Reln RGD1565889 Rida Rnase4 Rnls Rpl10 Rpl23 Rps17 Rps19 Rps8 RT1-Da Scp2 Sdc2 Sdhb Sdhd Selenof Selenop Serpina11 Serpina3c Serpina3m Serpina3n Serpind1 Serping1
Slc10a1 Slc19a2 Slc34a2 Slco2b1 Smim14 Smim8 Smpdl3a Snw1 Sparc Spp2 Srd5a1 St3gal6 Stac3 Stap2 Stmn1 Sult1a1 SULT1C1 Sult1e1 Sult2a1 Sypl1 Tacr1 Tent4b Tm4sf4 Tmed2 Tram1
Tsc22d1 Tspan12 Ttn Txnip Tyrobp Ube2b Ugp2 Upb1 Uqcrc2 Uqcrh Use1 Vegfa Vkorc1 Vtn Zfand6 Zfhx4

Gene set: Clonazepam-2500 mg/kg in CMC-Rat-Liver-3d
